BRD-K57353465_N-benzyl-2-(indolin-1-yl)quinazolin-4-amine KUC106468N_HCC515_6.0_h_10.0_um
Homo sapiens, Harmonizome dataset LINCS L1000 CMAP Signatures of Differentially Expressed Genes for Small Molecules

Set type: small molecule perturbation
Association: gene-small molecule associations by differential expression of gene following small molecule perturbation
Measurement: gene expression by L1000 assay

Increased expression (70):
IGFBP5, SLC6A8, PTPRE, SFRP4, TRIM2, S100A8, DNAJC15, CHI3L1, SHB, MMP9, PMM2, MOSPD1, LRRC17, PDGFRA, CD9, SCGB2A1, LRIG1, JAG1, LTBP1, RGCC, SLC39A14, CDK14, AEBP1, PRKX, MYO1D,
IL17RB, CRABP2, DPYD, PDPN, SYNE3, CA2, ID4, DENND1B, PEG10, DCN, PSMF1, CTSZ, PLCB1, MZB1, XIST, SIRPA, GRB7, A2M, DEPP1, EXT1, GLUL, SLC38A2, TMEM176B, FST, POU2AF1,
NEB, FAP, CHST15, RFNG, FILIP1L, FKBP11, EFEMP1, CD52, GREM1, SDC1, NPRL2, CADM1, SCGB1D2, EPAS1, PBX1, MAN1A1, GSDMB, TLK2, DIPK1A, HTRA1

Decreased expression (52):
- EIF1AY (eukaryotic translation initiation factor 1A Y-linked)
- DDX3Y (DEAD-box helicase 3 Y-linked)
- CD151 (CD151 molecule (Raph blood group))
- 1060P11.3
- LIMCH1 (LIM and calponin homology domains 1)
- FAM171A1 (family with sequence similarity 171 member A1)
- JPT1 (Jupiter microtubule associated homolog 1)
- SORD (sorbitol dehydrogenase)
- KRT10 (keratin 10)
- ITM2A (integral membrane protein 2A)
- RPL37A (ribosomal protein L37a)
- IFI6 (interferon alpha inducible protein 6)
- NEFL (neurofilament light chain)
- DEGS1 (delta 4-desaturase, sphingolipid 1)
- PTGDS (prostaglandin D2 synthase)
- RPS11 (ribosomal protein S11)
- CRYAB (crystallin alpha B)
- NFIB (nuclear factor I B)
- CST3 (cystatin C)
- SLC27A2 (solute carrier family 27 member 2)
- FOLR1 (folate receptor alpha)
- CYBA (cytochrome b-245 alpha chain)
- HOXC6 (homeobox C6)
- ANK3 (ankyrin 3)
- TNC (tenascin C)
- TPD52L1 (TPD52 like 1)
- APOD (apolipoprotein D)
- KIF5C (kinesin family member 5C)
- ALCAM (activated leukocyte cell adhesion molecule)
- DEFB1 (defensin beta 1)
- S100A11 (S100 calcium binding protein A11)
- CXCL8 (C-X-C motif chemokine ligand 8)
- PIP (prolactin induced protein)
- AGR2 (anterior gradient 2, protein disulphide isomerase family member)
- LDHB (lactate dehydrogenase B)
- TSPAN13 (tetraspanin 13)
- TSPAN8 (tetraspanin 8)
- TFF1 (trefoil factor 1)
- ST6GALNAC2 (ST6 N-acetylgalactosaminide alpha-2,6-sialyltransferase 2)
- CAV1 (caveolin 1)
- DKK1 (dickkopf Wnt signaling pathway inhibitor 1)
- NEFH (neurofilament heavy chain)
- RNH1 (ribonuclease/angiogenin inhibitor 1)
- QDPR (quinoid dihydropteridine reductase)
- SLC37A4 (solute carrier family 37 member 4)
- ANXA1 (annexin A1)
- CDH2 (cadherin 2)
- TCN1 (transcobalamin 1)
- CBR3 (carbonyl reductase 3)
- ADGRG2 (adhesion G protein-coupled receptor G2)
- ATP6V0E1 (ATPase H+ transporting V0 subunit e1)
- PCLAF (PCNA clamp associated factor)
